# LJP006 MDAMB231 24H-AS-605240-0.37

Organism: Homo sapiens
Source: Enrichr library LINCS L1000 Chem Pert
Set type: genes differentially expressed after treatment with a drug or compound
Resource: https://clue.io/

Up-regulated or higher (25):
ADAMTS1 AMOTL2 ARHGAP29 DHRS2 EFEMP1 FOSL2 GADD45A GAS6 GATA6 GLS GSTM3 L1CAM MAL MATN2 MYL9 MYRF NEFL PALLD PDLIM1 PLAC8 PRDX2 RAB11FIP1 S100A10 SDC2 UCP2

Down-regulated or lower (38):
ADGRG1, ANO1, BCL2A1, CEACAM1, COMP, DUSP6, ERAP2, ETV1, FABP5, FABP7, GABRP, GEM, GPM6B, HLA-DQA1, HOXA10, HSD17B2, KANK1, KRT14, KRT6B, LGALS3BP, LTF, MALL, MMP1, MYO10, NRN1,
PROM1, S100A8, S100A9, SERPINE2, SIRT3, SLC26A2, SLC5A3, SRD5A1, STEAP1, STX1A, TRIB2, TSC22D1, UGDH
